MCF7_GSK-LSD1 2HCl_10µM_24h
Homo sapiens, Harmonizome dataset Sci-Plex Drug Perturbation Signatures

GSK-LSD1 2HCl 10µM perturbation in MCF7 cell line at 24h timepoint (Sci-Plex)

Set type: drug perturbation
Association: gene-drug perturbation associations by differential expression of gene following drug perturbation
Measurement: gene expression by RNA-seq

Increased expression (500):
SCD NCOA3 BCAS3 TRIM37 TTC28 OVOL2 CTSD PTPRG USP32 PPM1E IGFBP5 FUT8 MSI2 GRHL2 FLNA UGDH PPM1D PKM SLC25A25 LDLR AOPEP MYOF POGZ PACS1 ZRANB3
KMT2A TPM4 BMPR2 PAWR NBEA HSPB1 HIP1 ZMYND8 AUTS2 C14orf132 PHACTR4 DIP2C MACROD2 SH3BP5 RABGAP1L NRG3 DSTN MAP3K3 MUC1 DIAPH2 DNMBP GPC6 SRPK2 R3HDM1 CLIC4
TTBK2 SPIDR KDM5B IMMP2L PTPRK SPTBN1 CEMIP2 LURAP1L MUC16 PPP1R13B CHD9 COL5A1 ABCC5 RHEB RHOBTB3 SQLE LRMDA CCDC170 SBF2 MPHOSPH9 NCKAP5 RAD51C XBP1 IGFBP4 PDLIM7
SPTSSB TSPAN12 RAB11FIP1 NHS NECTIN2 STARD10 TMEM135 ST3GAL3 TUFT1 CSDE1 FGF12 STC2 TBL1XR1 LGALS3BP SCUBE2 ENSA PDS5B RBM47 NBPF15 NPNT NFATC3 ACTN4 CACNG4 SERPINA3 ATXN7
AHNAK2 DGKH IQGAP1 DTNBP1 UIMC1 GREB1L XPO1 TMPRSS4 VMP1 ST3GAL2 MAML3 TRIM33 MALRD1 YWHAZ POLK NFAT5 SPNS1 RTN3 PARP14 ANKRD11 PRLR ZHX3 LOC112694756 LPP ATP6V1A
CPA6 FDFT1 ELF2 RGS6 NEO1 INSIG1 CSRP1 THSD4 POLR1B DYRK1A ZBTB20 FAM13B CMSS1 HS6ST3 NKAIN1 RAP1B CYP20A1 HM13 SGMS1 OSBPL9 STK38 PLCXD3 VAV3 SOS2 PABPC1
HERC4 RABEP1 SRRM2 GPRC5A LDLRAD4 SH3D19 RPL18 AHCYL2 RHPN2 QPRT MDGA2 PDGFA XPR1 GNB1 HOOK2 GRN DHCR7 GNB5 EIF2AK2 SNED1 TPK1 GRID1 KMT2E ASS1 STAU1
SEPTIN6 RPS6KA5 OPHN1 HS3ST3A1 FLNB SLC25A1 PCNX1 CERS4 SRGAP1 SPDEF TNRC18 MYADM SLC7A6 MYH9 LMAN2 USP34 PGM2L1 ATP8B1 CABLES1 NIN DENND5B HSCB CRTC1 LGALS3 CDK19
BTBD9 MTCH2 LMNA SF3B3 SSBP2 ZEB1 FHIT ANKRD26 NME7 SHISA5 DDHD1 LITAF LPCAT3 PSMD5 SMARCA4 AKAP8L RERE ESPN ZNF644 NEK8 TAPBP PRKCH SLCO3A1 DHCR24 SNX27
S100A10 FGD4 HNRNPAB ANXA6 PGR TSC22D1 NOP58 PCDHB16 SETD5 GTF2I RBM15 HDAC8 KDM4B SEC62 PALLD FARP1 KIAA1958 ASXL2 DMXL2 FYCO1 ZHX2 FAM168A ELOVL2 BAG3 TACC1
NINL HACL2 PTPRS MTDH VKORC1 PIK3CA HYOU1 UBXN4 GANAB LARGE1 GOLPH3L DNM1L PAN3 GCC2 NT5DC3 ATOSA NEK7 NRF1 TEX14 GRAMD1A STAU2 ITSN2 NHERF1 STK39 TBL1X
SORT1 PARD3B TIPARP TBC1D12 KRTAP11-1 CPLANE1 ATRX DDAH1 CDYL2 FDPS SMIM14 GIT2 FNDC3A NCOA1 TOM1L2 ELOVL5 GIPC1 RNFT2 UBE2R2 KDM6A VPS13A SIAH2 TMEM131L TIMP3 SLC25A36
STARD13 FBXW7 TANGO6 POLG2 PRKACB STK24 GSN MAPK8 AKR1A1 HIF1A HMGCS1 DLC1 CD47 RGS17 POLR1A YEATS2 SPECC1 EPS15L1 DCAF6 TRAFD1 ACIN1 ATF7IP ABL1 FERMT2 PRDX3
MMAB CERT1 SACS SLC25A33 OSGIN2 IRS1 B4GALT1 TFAP2C DTNB CUEDC1 PRKG1 GART EEF1D HNRNPL IDI1 HEATR6 CANX GALNT15 H2AC6 PCNT ATM HRNR ATF7IP2 TRIM14 YWHAQ
PRPF40B ARHGEF3 PHKA2 YBX3 NBAS PJA2 MTCL2 CEP112 FRMD8 CEP170 PDSS2 STIL UBN1 SLC71A2 SLC27A2 FGF13 RFX3 PROC UBB GRINA AKAP10 SLC38A12 SETD2 TERF2IP KIAA0825
RBM6 NUCB2 MUSK TMEM131 LARS1 CD59 PKN1 MAP2K2 RIGI TOB1 RIPOR3 GALNTL6 CD151 BCKDHB P3H1 SEC16A HEATR5A SLC38A1 RPL14 MXD4 PCSK6 GOLGB1 CBFA2T2 HSH2D CAMK2D
BCL2 RAI1 VPS13C CAMKMT SEZ6L2 HNRNPF GDNF IER5L PDXK ARID4A ZMYM5 FUS RPL23 SLC20A2 HADHB PCMTD1 MEIS1 ATP2B4 PDS5A ATP11B KRIT1 GOLGA4 FCHSD2 DNAJA1 CHD6
CERS2 LIMK2 GSTM3 CACNA1D CLU RALGAPA2 BICDL1 PDE3B MYB HLTF ACSS3 CCT7 ARID2 UTP18 SEM1 MBTD1 TCEA2 TFRC PDZRN3 VPS52 HELZ DPY19L1 REXO2 LAMP1 SYTL4
CELF1 OSBPL10 CYSTM1 SH3KBP1 SLC2A1 SGPP1 NR6A1 BLTP3B SLC35B4 PLCB4 DCUN1D1 RPAP2 SH3GL1 VCL PTPN4 SDC1 ANKRD50 MECP2 TUBGCP2 TBCE ESRRA MTREX MFGE8 SMAD5 IDE
SQSTM1 KPNA4 RNF10 PRUNE2 EEA1 LHFPL2 OLFM1 PRKRIP1 VDAC2 EPB41L2 STX5 CELSR1 NETO2 PHF20 FOXK1 ESD PCNX4 ADAMTS19 ADGRA3 SLC1A1 SLC25A21 THOC2 PNISR TSPAN15 TRA2A

Decreased expression (500):
SEMA3C, SYTL2, EVL, AGR2, BPTF, GFRA1, ATXN1, TRPS1, SLC39A6, SLC7A2, PRR11, RPS3, H3-3B, DSCAM, HSP90AA1, CLTC, TFF1, ERBB4, JARID2, APBB2, ITPRID2, CCND1, NR2F2, RPS6, MED13,
FZR1, SDK1, PBX3, BMP7, RPS19, CELSR2, TMBIM6, SYNE2, CALCR, EPHA4, ELOF1, MYO1B, PARD6B, KAT6B, AGAP1, KRT18, NUCKS1, RPL7A, ZFHX3, SULF2, SIPA1L3, P4HB, COX8A, RPS2, MYL6,
PAPSS2, ZFAND3, GAN, ESR1, PITPNC1, TANC2, BIRC6, ZNRF1, NCAPD2, RAB31, RAD51B, ATAD2, RPL32, RPLP1, ATXN7L1, PKP4, SCAMP2, HDLBP, TPX2, CUX1, OLA1, RPL23A, SLC24A3, CD81, EIF4G1,
HUWE1, RABL6, ASAP1, DOCK1, TOP2A, RPLP2, SOX4, NCOA2, RPS29, HOMER2, ATP2B1, TPT1, TUBB4B, BRIP1, TOP1, PRRC2B, SPATS2, BSG, LRP10, RPLP0, TRPM7, ZNF609, RCOR1, RPS17, UBC,
FAU, TET3, LRBA, EMP2, HNRNPC, ARID4B, PPP6R2, TMEM64, PTGES2, RPL8, SMAD3, HNRNPUL1, RPL37, STRBP, PRKDC, BDP1, PDE7A, FAF1, CDK6, ADCY1, NUDCD3, RPSA, PPDPF, GATA3, EPB41L5,
RSRC1, LCOR, GNGT1, NVL, RPL10A, NBEAL1, AP1G1, GATAD2B, FOXP1, CHD7, ZDHHC20, YY1, MED13L, BRD4, NCAPG2, TMSB10, XRCC5, INPP4B, JMJD1C, WASF2, LRRC58, GNAQ, DIP2B, EIF3A, PPP4R3A,
MCM4, GPR107, BTBD7, PPP1R12A, APPBP2, MAP3K20, MAN2A1, FANCI, CCNY, RAB6A, RDX, MCU, ESRP1, TMOD3, PPP1CA, HSPD1, CSE1L, RPL29, EEF2, HECTD4, FXYD3, DNAJC5, CLASP2, MORF4L2, NEBL,
NCOR2, REEP3, PPIB, RUNX1, SLC9A2, HLA-E, LONRF2, CCNK, GPHN, UBTF, TUG1, SLC6A4, ARHGAP11B, ZNF148, CCNF, PRDX5, MIS18BP1, DNASE2, SVIL, DHDDS, PLEKHA5, DIAPH1, H1-10, PPP2R2A, NPAS3,
SYT1, CKAP5, DAAM1, YWHAE, ERC1, CAPZB, ZNF107, GABPB2, ASTN2, STRN3, TMEM178B, MEGF9, XPO6, NRP1, PRKCE, DCAF10, DSPP, IFI6, PA2G4, PUS7, CSTPP1, MYO16, SPIRE1, MAP3K13, SMC4,
PATJ, RHOA, LRP1B, POC1B, CNBP, SIDT1, RPS24, NIPBL, MYO1E, SERINC5, ENOSF1, ANP32B, RAD21, NAV2, NIPAL2, KIF4A, CRYBG1, LRIF1, SARS2, RPL37A, SHISA9, UPF2, RANBP17, BRI3BP, RORA,
PRPF40A, GLCCI1, NPDC1, CAMSAP2, NSMCE2, POTEF, MKI67, USP53, ZMYM2, RPL15, AGO2, SND1, YWHAB, NCKAP1, ITM2B, SLC2A13, YME1L1, LARP4, PCNX2, NSD1, VAC14, PCBP2, ABCA12, PTDSS1, AREG,
SNTB2, PTEN, SYNPO2, FBXO34, NOTCH2, ATIC, RPL4, ANKS1B, MICU1, CHEK2, DYNC2H1, PMEPA1, SAMD12, MBOAT2, SPOP, PCLO, ZNF804B, EIF5AL1, ADGRG6, MYO1D, COL4A5, PDXDC1, RPL21, LCORL, EDF1,
HDGFL3, RBM33, CHD1, WWC1, IGF1R, MYO5C, EIF3H, LARP4B, RSRC2, GNA14, FANCA, SMG7, SCFD2, CFDP1, PI4KA, AHDC1, DPEP2, CDT1, UGGT2, EIF4G2, PAFAH1B1, COX6C, ELAPOR1, USP14, GLYR1,
GPSM2, CCSER2, TLK1, CNOT6, C1orf21, PLK2, GNA12, CLIC1, ALMS1, RPL12, RMDN1, APLP2, RFWD3, MACF1, MPG, EPN2, GOLPH3, RPN2, ASF1B, EXOC6B, CTNNA1, STRN, BAZ2B, KPNB1, NUP153,
MRTFB, SLC9A7, G2E3, ITFG1, CHD8, TAF7, ZFC3H1, DIAPH3, TBC1D5, RPL19, BCL9L, WAPL, SMARCA5, WDR20, GDI2, CA12, CBX5, IFI27, MIDEAS, COX7C, ERP29, ADNP, TTC7A, KIF2A, MYO6,
PTMA, IDH2, AKAP13, MAPK1IP1L, SASH1, VTA1, MAP7, GPATCH2, TMPO, CDC123, PUM2, RAB7A, RPS25, HDAC1, PCED1B, MICAL3, COX19, ANKIB1, H2AJ, SSBP3, EMB, NCOR1, KMT5B, RASAL2, RRM1,
ELL2, TRRAP, GSE1, PRKCSH, UBE3C, SIK3, ANKLE2, HDAC4, LYPD3, VAPB, SH3RF1, TACC3, MAGT1, NHSL1, ISG15, CAMKK2, PIK3R1, PLEKHB2, IST1, GTF3C1, DTNA, NUP214, STX8, PPP2R5C, RPS20,
MYO9B, ABHD2, DOCK5, FARSA, PDLIM5, DNAJB6, CCDC14, ARHGAP12, TIAM2, ASCC1, AKAP11, MEIS2, CLINT1, TNPO3, HELZ2, FNBP1, KIF14, NUP205, HACD3, NCOA6, NQO1, TUBA1B, POU2F1, MPP7, MZT2B,
MLLT3, PPP2R5A, EHD1, LMAN2L, MMS22L, JAK1, PCBD2, STXBP5, C2CD2, LRRFIP1, RAB14, ANAPC16, WWOX, SFXN1, SLC27A4, ACAP2, PLOD3, NAP1L1, HLCS, SPSB1, ZFYVE9, SHANK2, MELK, GPR137, METTL26,
COP1, GPS1, MAL2, UBE2D2, PPP2R3C, DNAH14, VHL, PPP2R5E, USP13, SELENOS, RNF168, USP7, ECI1, MACROH2A1, NUCB1, RPS4X, AHCTF1, PALB2, ZFAND6, RAPGEF1, TMED9, ERICH1, SNRPE, BLVRB, IFNAR1
